# BRD-K54687541_3-isobutyl-6-{4-[3-(trifluoromethyl)phenyl]piperazin-1-yl}pyrimidine-2,4(1H,3H)-dione_A375_6.0_h_10.0_um

Organism: Homo sapiens
Source: Harmonizome dataset LINCS L1000 CMAP Signatures of Differentially Expressed Genes for Small Molecules
Set type: small molecule perturbation
Association: gene-small molecule associations by differential expression of gene following small molecule perturbation
Measurement: gene expression by L1000 assay

Increased expression (33):
1060P11.3 A2M ALDH1A1 APLP2 CAMP CD24 CD59 CLU CRISP3 CST3 DLK1 ELL2 EPAS1 FAM171A1 FASTKD5 FN1 GSN HMOX1 ID1 ID2 IRX5 KRT5 LAPTM4B LCN2 LYZ
MMP9 MSX1 OLFM4 PLEKHF2 PRG2 S100A8 TMSB15A XIST

Decreased expression (29):
- MAOA (monoamine oxidase A)
- TRIP6 (thyroid hormone receptor interactor 6)
- KRT7 (keratin 7)
- SNX10 (sorting nexin 10)
- CD55 (CD55 molecule (Cromer blood group))
- ANKRD10 (ankyrin repeat domain 10)
- PLEKHA5 (pleckstrin homology domain containing A5)
- THBS2 (thrombospondin 2)
- ORC1 (origin recognition complex subunit 1)
- GATM (glycine amidinotransferase)
- RXYLT1 (ribitol xylosyltransferase 1)
- LACTB2 (lactamase beta 2)
- TBC1D31 (TBC1 domain family member 31)
- RPL31 (ribosomal protein L31)
- HOPX (HOP homeobox)
- CD58 (CD58 molecule)
- BRCA1 (BRCA1 DNA repair associated)
- CP (ceruloplasmin)
- SRD5A1 (steroid 5 alpha-reductase 1)
- GTF2H1 (general transcription factor IIH subunit 1)
- ALOX5 (arachidonate 5-lipoxygenase)
- DEPTOR (DEP domain containing MTOR interacting protein)
- POSTN (periostin)
- GTF3A (general transcription factor IIIA)
- PLCB1 (phospholipase C beta 1)
- TMEM176B (transmembrane protein 176B)
- C2CD5 (C2 calcium dependent domain containing 5)
- TIMM9 (translocase of inner mitochondrial membrane 9)
- TSEN2 (tRNA splicing endonuclease subunit 2)
